Organism: Homo sapiens
Source: Enrichr library Disease Perturbations from GEO
Set type: genes differentially expressed in disease samples or models against controls
Resource: http://www.ncbi.nlm.nih.gov/geo/

Up-regulated or higher (346):
AARS1, ABCA8, ABCC2, ACAN, ACKR3, ACTA1, ACTC1, ACVR1, ADA, ADD3, ADH1A, ADH1B, ADH1C, ADIRF, ADM, ADORA2B, AHNAK2, AKR1C1, AKR1C3, ALCAM, ALDH1A3, ALDH2, ALDH3A2, ALDH3B1, ANGPTL2,
ANPEP, ANXA10, ANXA2, APOC1, APOD, ASF1A, ATF5, ATP5F1A, ATP9A, BCAT1, BMERB1, BST2, BTN3A3, C1R, C1S, CA12, CBR3, CCN3, CCN5, CCNB1, CCNG1, CD9, CDC25B, CDC40, CEBPD,
CENPF, CES1, CFB, CFD, CHI3L1, CLEC3B, CLGN, CLIP1, CLU, CMKLR2, CNPY3, COL15A1, COL9A3, COMP, COQ2, CPQ, CPVL, CREBL2, CRLF1, CRYAB, CRYBG1, CSTA, CTSC, CTSK, CXCL1,
CXCL12, CXCL2, CXCL6, DCLK1, DCTD, DDR2, DDX3Y, DEFA6, DEPP1, DPP4, DPY19L4, ECM1, EIF2S3, EIF5, EML1, ENG, ENO2, ENPP2, EPB41L3, EPHB6, EPHX1, EPS8, F10, F2R, F8A1,
FAM114A1, FAM21D, FBLN1, FBLN2, FBLN5, FCGRT, FGL2, FKBP1A, FKBP9, FLRT2, FMOD, FOLR3, FOXM1, G0S2, GAS1, GBA1, GDE1, GEM, GJA1, GLUL, GNS, GPNMB, GPR176, GPRC5A, GPX3,
GPX7, GSAP, GSDME, HDAC5, HLA-A, HLA-J, HSD11B1, HSPA1A, HTR2B, ICAM1, IDH1, IFI44, IFIT1, IFIT3, IGFBP3, IGFBP6, IL13RA2, IL1R1, ISG20, ITM2B, JAK1, KANK1, KAZALD1, KCNJ8, KCNK2,
KIF11, KLF4, KRT14, KYAT3, LAMA4, LIPA, LITAF, LMO3, LOC730101, LPAR1, LTBP1, MAOA, MAT2A, MATN2, MBNL2, MBTPS1, MCM7, MEST, MFAP4, MFAP5, MID1, MMD, MME, MMP1, MMP3,
MN1, MOXD1, MPPE1, MT1G, MTSS1, MTUS1, MYL11, MYOZ2, NBL1, NDC80, NDN, NDRG1, NFE2L1, NFE2L2, NFIB, NFIL3, NFX1, NFYB, NMNAT2, NOMO2, NPC1, NPR1, NPTX1, NPTX2, NQO1,
OSBPL8, OSMR, OSR2, OTULINL, P2RX4, P4HA2, PAM, PAMR1, PAPSS2, PCK2, PCLAF, PCSK1, PDE1A, PDGFRL, PDS5A, PDZRN3, PEG10, PENK, PFKP, PGM1, PHGDH, PKIG, PLA2G2A, PLD1, PLEKHO2,
PLIN2, PLPP1, PLPP3, PLSCR1, PLXNC1, PMEL, PNRC1, PPARG, PPL, PRCP, PRIM2, PROCR, PRPH2, PRPS2, PRRX1, PRSS3, PRUNE2, PSD3, PSIP1, PSPHP1, PTGES, PTGIS, PTN, PTTG1, QPCT,
RAB27B, RABGAP1, RAMP2, RBP4, RBPJ, RETREG3, REV3L, RHOBTB3, RNASE3, RNASE4, RNF144A, ROR1, RPA1, RPS4Y1, RPS6KA2, RRM1, S100A10, SAMD4A, SARS1, SCRG1, SDC1, SDCBP, SDHA, SELENBP1, SEMA3B,
SERPINE2, SERPING1, SERPINI1, SFRP1, SFRP4, SGCE, SLC1A5, SLC35E2A, SLC39A8, SLC6A15, SLIT2, SLIT3, SMC4, SNED1, SORBS2, SP3, SPAG5, SPOCK1, SRPX, SSBP2, ST8SIA1, STAC, STC2, STMN2, STOM,
SUSD5, SVEP1, SVIL, TBC1D8, TBL1X, TCEA1, TCF21, TEK, TGFBI, TGFBR3, THBD, THBS2, TIMP4, TK1, TM4SF1, TM9SF1, TMBIM6, TMEM106C, TMEM47, TMT1A, TNC, TNFAIP2, TNFAIP6, TNFAIP8, TNNC2,
TNXB, TOP2A, TPBG, TPP1, TRAK2, TRIM2, TSPAN8, TTN, TTTY1, TXN, TXNRD1, TYMS, UBE2C, UBE2E3, VWA5A, WBP1L, ZCCHC24, ZEB1, ZFP36, ZP3, ZWINT

Down-regulated or lower (254):
ABCE1 ACTA2 ACTN1 ADCY7 ADORA1 AFP AHSA1 AIMP1 ALDH1A1 ALPL AMOTL2 AMY2B ANKRD1 ANXA6 AOPEP AP2B1 ARF6 ARNT2 ASCC3 ATP10D ATP1A2 ATP1B1 B4GALT1 BGN BICD1
BRINP1 CACNA2D1 CALR CAP2 CAPZB CCN1 CCN2 CDC42EP3 CHD9 CHI3L2 CHN1 CLASRP CLPTM1 CNOT2 COX17 COX7A1 CPA3 CPE CPNE1 CSDC2 CSNK1E CTNNB1 CTSH DAPK3 DCBLD2
DDIT4 DES DHCR7 DLC1 DLX2 DLX4 DMD DOCK9 DSP EDIL3 EGR2 EGR3 EHD1 EIF4G3 ENC1 ENPP1 ERF ERH F13A1 F3 FADS2 FKBP1B FKBP2 FOSB FOXC1
FOXD1 FUS FZD2 FZD7 GABBR1 GADD45B GALNT10 GBP1 GLS GOLGA2 GPC4 GPM6B GSK3B GSTT2B GTF2H4 H4C3 HBEGF HEPH HERC2P2 HES1 HIF1A HLA-DRA HNRNPH1 HOMER1 HOMER3
HOXB2 HOXB7 HSPB3 ID1 ID3 IDI1 IGFBP7 IL6 INS-IGF2 ITM2A KHDRBS3 KLF10 KRT34 LARGE1 LEF1 LIMS1 LOC155060 LSR LUC7L3 MACIR MAF MAP3K14 MAPK8IP3 MAPRE3 MBD4
MEG3 MEIS1 MFAP3L MICAL2 MINAR1 MLLT11 MMP11 MPHOSPH10 MRPL19 MSMO1 MSTN MTRR MTSS2 MXRA5 MYLK NBPF9 NCBP2 NID2 NMB NPIPB3 NREP NSUN5P2 NUAK1 NUP58 NUTF2
OFD1 PABPN1 PALM2AKAP2 PDGFA PDLIM3 PDLIM4 PHC2 PHLDA2 PICALM PITX2 PLK3 PLXNA3 PNISR PNN PNP POM121 PPP1R12A PRKAB2 PRKCI PRMT1 PRPS1 PTGER2 PTK7 PTMS PXDC1
RAB5C RALA RAMP1 RARRES2 REEP1 RGS4 RHOB RRAGD RRBP1 RYR1 SAT1 SC5D SCAF11 SCG2 SCHIP1 SDC4 SEC24A SECISBP2L SEPTIN5 SERPINE1 SGCA SIK1 SLC16A3 SLC16A7 SLC20A1
SLC4A7 SLC7A5 SMAD7 SMARCD3 SMURF2 SNAI2 SNRNP27 SPAG9 SPP1 SQLE SRF SRSF5 SRSF6 STC1 SUCLA2 SYNJ2 TAGLN TANK TCERG1 TGM2 THOC2 THUMPD1 TIPARP TMEM41B TNFAIP3
TNFSF4 TNPO1 TPM1 TPP2 TRAF4 TRAPPC3 TRIM14 TRIO TSPAN5 TSPYL4 TUBB2A U2AF1 UAP1 UPP1 USP32P1 VCL VEGFA WHAMMP3 WSB1 WSB2 XRCC4 YWHAE ZBTB20 ZEB2 ZFYVE9
ZIC1 ZNF354A ZNF428 ZNF593

Set: Type 2 diabetes mellitus C0011860 human GSE12643 sample 274
Study: GSE12643
